Organism: Mus musculus
Source: Enrichr library RNAseq Automatic GEO Signatures Mouse
Set type: genes differentially expressed between conditions of a GEO RNA-seq study

Up-regulated or higher (250):
A4galt AC149090.1 Ackr2 Acta1 Acta2 Adamtsl2 Adcy7 Adgrd1 Ahnak2 Akr1b7 Akr1b8 Aldh1a2 Alx4 Angpt4 Ankrd1 Apoe Arhgap36 Atp10d Atp11a Atp8a2 Axl B4galt1 BC022687 Bcl2 Bcl2a1b
Bend4 Bgn C1qa C1qb C1qc C3ar1 C4b C5ar1 Cadm3 Camkk2 Capn5 Cbr2 Ccl19-ps4 Ccl2 Ccl6 Ccl8 Ccl9 Ccn5 Ccnd2 Ccr1 Ccr2 Ccr5 Cd163 Cd248 Cd300lb
Cd68 Cd74 Cfh Cilp Clca3a1 Clec12a Clec3b Col14a1 Col3a1 Col4a3 Col4a4 Col6a3 Col8a1 Colec12 Coro2a Crispld2 Csf1r Ctss Cttn Cul7 Cyb561 Cybb Cygb Cyp1b1 Cyth4
Dact1 Dbn1 Dnm1 Dpt Dpysl3 Duox1 Duoxa1 Emp1 Emp3 Exd1 F13a1 Fads6 Fam167a Fat1 Fbln1 Fbn1 Fcgr2b Fgl2 Fkbp5 Folr2 Fstl1 Fstl3 Fuca1 Fxyd6 Gask1b
Gatm Gcgr Gcnt1 Gcnt2 Gfpt2 Gli1 Gm6644 Gpr183 Gpr34 Gprc5b Gria4 Grk5 Hbegf Hebp2 Hpgd Ildr2 Insl6 Islr Itgb2 Jpt1 Kif26b Klhl6 Krt80 Lamc2 Lcn2
Lmo2 Loxl1 Lrp1 Lrp8 Lrrn4cl Lsp1 Lum Lyl1 Lyz2 Man1c1 Map1a Map3k8 Mcrip1 Medag Mfap4 Mfap5 Mical1 Mlana Mmp23 Mrc1 Mrpl48-ps Mt2 Mt3 Mybpc2 Mybphl
Myh13 Myh7 Myof Nav1 Ndnf Nherf4 Niban1 Nppa Nrn1l Nrtn P2rx5 P4hb Parm1 Pcdhb17 Pcolce Pcolce2 Pde4b Pdzd7 Pdzrn4 Perp Pf4 Pfkp Pi16 Pim1 Pld4
Plekha7 Plekho2 Pltp Podn Polr1e Pon2 Postn Ppp1ccb Prg4 Pkd1 Prss23 Psma8 Ptafr Ptpn6 Ptprf Ptprj Ptprn Pycard Rab31 Rasgef1a Rbpj-ps3 Rhod Rpl3 Rps13-ps1 Rps15a-ps8
Rtn4 Rxfp1 S100a13 S100a6 Sbno2 Scarf2 Scn1b Scx Sema3c Sgpl1 Sh3pxd2b Sh3rf3 Shisa4 Slc28a2b Slc39a13 Slc49a3 Slc9a9 Socs3 St6galnac2 Stab1 Sulf1 Sulf2 Sv2b Svep1 Syn2
Syt12 Tbxas1 Tgfb2 Thsd4 Timp1 Timp2 Tjap1 Tlr2 Tmem106a Tmem119 Tmem176a Tmem176b Tmem43 Tmem51 Tmem63c Tnc Tns3 Trf Trim34b Trim47 Tuft1 Wfdc1 Wfdc17 Zfp36l2 Zfp697

Down-regulated or lower (250):
1700113H08Rik, 2310002L09Rik, Abca4, Abcd3, Abhd18, Abra, Acad11, Acot1, Acot2, Acot3, Acsm5, Actr3b, Adh1, Adig, Adra1b, Akr1b10, Alad, Aldob, Amph, Amy1, Angpt1, Ano10, Apex2, Apip, Apln,
Apool, Aqp4, Atg10, Atp2b2, Atp6v1g1, Bckdhb, Bcl7a, Bex1, Bhlhb9, Btnl12, C1qtnf12, Ca2, Cabcoco1, Carnmt1, Cat, Cav1, Ccbe1, Ccdc141, Ccl11, Cd28, Cd59a, Cenpv, Clcn1, Clec18a, Clec4f,
Cmbl, Cnga3, Cngb3, Cobll1, Coq7, Cox6b2, Cox7a1, Cpt2, Cracdl, Creg1, Csdc2, Cth, Ctla4, Ctnna3, Ahrr, Cyp4b1, Cyp4f15, Dach1, Dbt, Dcaf12l1, Dcaf4, Ddx3y, Decr1, Depp1, Dglucy,
Dmd, Dnaaf3, Dnajc28, Dpyd, Drc8, Dusp23, Ech1, Eci1, Eci2, Efnb3, Ehhadh, Eif3j1, Ephx2, Etfdh, Exoc2, Fabp3-ps1, Fabp5, Fah, Fam131a, Fastkd1, Fbp2, Fbxo44, Fdft1, Fgf9, Fitm1,
Fosb, Gabrr2, Gbp10, Gbp6, Gbp7, Gbp9, Gca, Gfra4, Gm10233, Gm10420, Gm14434, Gm18551, Gm21451, Gm31663, Gm4294, Gpcpd1, Gpr27, Gramd1b, Grb14, Grm1, Gsta4, Gstk1, Gstm7, Gvin1, Hadh,
Hebp1, Hey2, Hmgcs2, Hmgn2, Hmgn2-ps, Hsd11b1, Iba57, Iftap, Il15, Immp2l, Impa2, Iqsec3, Isyna1, Itgb6, Jmjd7, Kcnd2, Kcnj3, Kcnk1, Kcnv2, Klhdc1, Klhl23, Klhl31, Klhl33, Kyat3, Ldhd,
Lix1, Lpcat3, Lrp13, Lrrc14b, Magix, Maob, Map6d1, Map7, Mccc1, Mccc2, Mettl28, Mlxipl, Mme, Mpped2, Mrgprh, Mrpl50, Mrps9, Mterf2, Nadk2, Ndufaf1, Nit2, Nrn1, Ntmt2, Nudt7, Osbpl6,
P2ry1, P3h4, Palmd, Pcp4l1, Pde11a, Pde4c, Pdgfd, Pdk1, Pdk4, Pdp2, Pfkfb1, Pgcka1, Phkg1, Pla2g4e, Plbd1, Plin5, Pnck, Pnma8b, Pold2, Poln, Ppm1k, Ppp2r3a, Prr29, Prrg1, Pstpip2,
Ptp4a1, Ptpn3, Ptprd, Pxmp4, Rab9, Raver2, Rbfox1, Retsat, Rnls, Rpl18-ps1, Rtn2, S1pr3, Sars2, Sbk2, Cd36, Serpina1b, Sgk1, Sgo2a, Slc22a3, Slc25a20, Slc28a2, Slc2a12, Slc40a1, Slc46a3, Smco1,
Ssbp2, Strit1, Sv2c, Tac1, Tbc1d10c, Tbc1d4, Tbx3, Tcea3, Tcim, Tesmin, Timp4, Tmc7, Tmed5, Tmeff1, Tmem135, Tmem150c, Tnfaip8, Trim12a, Trim34a, Trim5, Trmt5, Trpm4, Ttc38, Ttll1, Wif1

Gene set: Cd36 Optimizes Fatty Uptake GSE116350 3
Study: GSE116350
